Gene list: Salmonella typhimurium Macrophage 18hr GSE67427
Species: Homo sapiens
Database: Enrichr library RNA-Seq Disease Gene and Drug Signatures from GEO
Study: GSE67427
Set type: genes differentially expressed between conditions of a GEO RNA-seq study
Resource: http://www.ncbi.nlm.nih.gov/geo/

Up-regulated or higher (497):
DSE, SERPINB9, CYTH4, LGALS3BP, EHBP1L1, ITGB3, PNKD, GBP1, UBE2J1, SLC5A3, STING1, GLUL, ITGB1, P4HA1, AOAH, CD38, CD274, IL15RA, PSMA6, FLOT2, STAT4, MCL1, CCL4L2, UBC, MYH9,
SLC41A2, SLC43A2, CXCL1, SOD2, CD40, CCL15, AP000769, CLIC4, SQOR, IFI44L, CTSH, MMP7, LAD1, KANK1, AC010970, ITGA5, WSB1, LITAF, MARCKS, RAI14, PGD, STK17A, CD163, SOCS3, ACSL1,
C1QTNF1, MCOLN2, IER3, DYNLT1, DNAJB6, LILRB3, EML4, ANXA1, MT1X, ACOD1, MX2, PLEKHO1, CCL3, S100A9, MT2A, NBR1, CA12, ARHGEF11, IFITM3, CLEC4D, PRKAR1A, B2M, CCL19, CD53, ATP13A3,
NFKBIZ, FCER1G, RHBDF2, PILRA, TPT1, CREG1, ISG20, PTGS2, BCL2A1, NR1H3, LY6E, SAMSN1, ETS2, TNIP1, GBP2, CCR7, LCP1, RELA, PFKFB3, PXN, MAOA, TGM2, MTF1, EBI3, SIRPA,
MCTP1, RCAN1, MAP1LC3A, HBEGF, THEMIS2, IRF1, PPP1R18, IL10RA, MTRNR2L12, NFKB2, ASAP1, IRF7, CD82, UXS1, H2AC6, CYTIP, CD63, STAT2, CSF2RB, TREM1, GCH1, INSIG2, H1-0, CCL20, SRC,
IL18, SLC39A8, IQGAP1, TNFRSF1B, CCL8, CTSK, PARP9, TANK, SBNO2, COXFA4L3, GPAT4, BLVRA, DENND3, SLC7A11, PDE4DIP, CKAP4, DMXL2, ADM, GRAMD1A, RIPK2, CES1, MT1G, SLC7A5, CD55, SLC2A6,
EIF1, ISG15, ARLN, FCGR2A, GPR84, UCP2, SLC11A1, DNAJA1, PTAFR, C2, LILRB4, OAS1, BST2, STOM, GYPC, ERO1A, EPSTI1, NFE2L2, MMP1, ZEB2, NCF1, MMP14, CD44, CXCL3, PLK3,
DTX2, MGST1, OAZ2, RRAD, UBE2D3, DRAM1, PDE4B, IFI44, GRINA, AMPD3, OS9, HCK, MMP19, JAK1, JAK3, SPPL2A, B4GALT1, TMEM50A, RILPL2, PLA2G7, BASP1, ZC3H12A, RGS2, ARHGEF2, SERINC1,
RIGI, CTSL, METRNL, TRIM38, TNFAIP2, CYP27B1, RELB, TMSB10, EIF5, PCNX1, CASP4, FAM168A, CD226, NKG7, C1orf122, INHBA, N4BP1, PVR, RNF144B, MTRNR2L6, CHI3L2, EHD1, CTDSP2, MLLT6, BHLHE41,
SDCBP, TP53INP2, ADAM19, EPB41L3, AQP9, IL1RN, ADGRE2, SRGN, PLSCR1, PLD1, PTGIR, PLAUR, VCAN, CPM, HLA-C, PSME2, CD300E, SDC4, TAP1, RAP1B, LRP12, DHX58, RNF145, MRPS6, HIF1A,
CLEC4E, LAIR1, NAMPT, PGK1, LAP3, UGCG, GREM1, UPP1, FPR2, IFIT1, IL1A, TFRC, PTGES, SERPING1, PSTPIP2, H3-3B, ARFGAP3, HLA-B, VMP1, ANTXR2, PARP14, NFKBIA, MT1H, CFLAR, HLA-A,
PDPN, APOL3, SLC31A2, ZNFX1, ADORA2A, MYO1G, PIK3AP1, NDRG1, RNF19B, DENND5A, SLC1A3, IL4I1, BTG1, ACSL4, SRSF5, LEPROT, IFI6, PTPN12, CD86, TRAF1, NFKB1, BTN2A1, SLAMF1, NLRP3, CEMIP,
BCL3, GBP5, PPBP, G0S2, C1S, UBE2Z, TNFAIP3, MX1, OSM, CYB5R3, TAPBP, RHOQ, PMP22, TXN, NINJ1, CMTM6, MYD88, RSAD2, NDP, EREG, MT1E, ITGB8, AZIN1, NDST1, RAB13,
CYTH1, DUSP4, MSC, NCOA4, CTSS, BCL6, ITGAV, CCL18, SLC39A14, RP11-12A2, SLC16A10, CALM1, ABL2, QSOX1, IFITM1, DDX5, SAT1, TPM4, IFIT3, MUCL1, NECTIN2, IL2RA, PTPRC, RUNX1, VEGFA,
ABCC1, DPP4, JUNB, IFNAR1, TLR2, NUB1, ADPGK, IL4R, HS3ST3B1, CEP350, GLRX, TXNIP, SLC39A1, SLC2A3, ELL2, CDKN1A, CXCL2, XAF1, OAS2, ATF5, SNX10, RASSF4, SLAMF7, CXCL6, WTAP,
SUSD6, CCL5, IL1B, TMEM132A, PPA1, ADAMDEC1, CD164, CALHM6, LYN, SEMA4B, NR3C1, ARL6IP5, SCARB2, PTPN2, CHMP5, DUSP1, MYH11, NABP1, FMNL3, MYO10, CD48, CXCL5, MYL12A, LIMK2, FNDC3B,
WNT5A, CYP1B1, OGFRL1, OPTN, PICALM, CTSC, C3AR1, LRP10, GPD2, MTRNR2L10, TMBIM1, TOR1B, DDIT4, NAMPTP1, ACP2, GNA15, CXCL8, SLC25A37, DNAJC7, PPP1CB, TNFSF10, HLA-E, CDC42SE1, GNS, IL10RB,
CSTA, TNFAIP8, CXCL10, UGP2, PTPRJ, FOSL2, KYNU, IFNGR2, GBP4, CNP, LSS, DNAJC3, SERPINB2, TSC22D1, MT1M, IGSF6, TBC1D9, TNFAIP6, TIMP1, SERPINB1, NFKBIE, ANPEP, AGFG1, SESN2, FAM20A,
PTPN1, SIGLEC1, CCL4, MTRNR2L4, CEBPB, NCF1C, F11R, SERPINA1, PARP10, OLR1, RNF149, ZMIZ2, PNRC1, CD14, ST3GAL2, NBN, GTPBP2, OSCAR, ST3GAL1, ARRDC3, MPZL1, IL7R, SPTAN1, LILRA3, GK,
DDX60L, ICAM1, HLA-F, STAT3, CXCL13, LILRB2, IFIH1, CFB, TOM1, HERC5, TNIP3, MTRNR2L1, MXD1, MT1F, MTRNR2L8, IDO1, IFIT2, PIM3, BHLHE40, IFI27, FCAR, OASL

Down-regulated or lower (496):
ABHD12, ABHD2, ACP5, ACTB, ACTG1, ACTN1, ADA2, ADAM8, ADAP2, ADCY7, AHCY, AHNAK, AIF1, AKR1A1, AL513122, ALDH2, ALDOA, ALOX5, ANKH, ANXA11, ANXA2, AP1B1, AP1S2, AP2A2, AP2M1,
AP2S1, APEX1, APLP2, APMAP, APOBR, APOC1, APOE, ARHGAP4, ARHGDIA, ARHGDIB, ARPC1B, ARPC4, ATP1A1, ATP5F1A, ATP5F1B, ATP5F1E, ATP5MC2, ATP5MC3, ATP6AP2, ATP6V0B, ATP6V0C, ATP6V0D1, ATP6V1F, BCAP31, BLTP2,
BRI3, BSG, C1QA, C1QC, C3, CALM2, CALR, CAMK1, CANX, CAPG, CAPNS1, CAPZB, CARD9, CCL2, CCL7, CCT2, CCT3, CCT5, CCT6A, CCT7, CD151, CD276, CD4, CD68, CD74,
CD81, CD84, CD9, CD93, CFL1, CHCHD2, CLEC5A, CLTA, CLTC, CMTM3, COLGALT1, COMT, CORO1A, CORO1C, COTL1, COX4I1, CSDE1, CSF1R, CSK, CST3, CSTB, CTSB, CTSD, CTSZ, CYB561A3,
CYBB, CYFIP1, CYP27A1, DAB2, DDB1, DDOST, DHCR24, DNMT1, DOCK2, DPP7, DUSP6, EEF1A1, EEF1B2, EEF1D, EEF1G, EEF2, EIF3A, EIF3B, EIF3C, EIF3CL, EIF3K, EIF3L, EIF4A1, EIF4G1, EIF5A,
EIF5B, EMP1, EMP3, ENG, ENO1, ERP29, FADS2, FASN, FAU, FBP1, FCGR3A, FCGRT, FCN1, FERMT3, FLNA, FN1, FPR3, FUCA1, FXYD5, G6PD, GADD45GIP1, GAL3ST4, GALM, GANAB, GAPDH,
GAS7, GDI2, GLIPR1, GLUD1, GM2A, GNAI2, GNAS, GPI, GPNMB, GPX1, GRN, GSN, GSTP1, H2AZ1, HCLS1, HDLBP, HEXB, HK1, HK3, HLA-DPA1, HLA-DPB1, HLA-DQB1, HLA-DRA, HLA-DRB1, HM13,
HMGA1, HMGB1, HMOX1, HNRNPA1, HNRNPA2B1, HNRNPA3, HNRNPAB, HNRNPK, HOMER3, HPCAL1, HSP90AA1, HSP90AB1, HSP90B1, HSPA5, HSPA8, HSPD1, HTRA1, HYOU1, IDH1, IDH2, IFI30, IL1R2, ILF3, INPP5D, IRAK1,
ITGAM, ITGB2, ITGB5, KCNAB2, KCNN4, KCTD12, KIAA0930, LACC1, LAMP1, LAPTM5, LASP1, LAT2, LDHB, LGALS1, LGALS9, LGMN, LHFPL2, LIPA, LMNA, LRP1, LSP1, LST1, LTA4H, LTBP2, LYZ,
MACROH2A1, MAFB, MAN2B1, MAPKAPK3, MARCO, MAT2A, MAZ, MCM5, MCM7, MDH2, ME2, MERTK, MFSD1, MFSD12, MGLL, MIF, MLEC, MMP2, MMP9, MPEG1, MRC1, MRC2, MSR1, MT-ATP6, MT-CO1,
MT-CO2, MT-CO3, MT-CYB, MT-ND1, MT-ND2, MT-ND3, MT-ND4, MT-ND5, MT-ND6, MTATP6P1, MYDGF, MYO9B, MYOF, NACA, NCF2, NCKAP1L, NCLN, NCOR2, NDUFB2, NDUFV1, NIBAN2, NISCH, NME2, NOP56, NPC2,
NPM1, NRP1, NT5DC2, NUCLEOLIN, OAZ1, P4HB, PA2G4, PABPC1, PARK7, PARP1, PDIA4, PDIA6, PDXK, PEA15, PECAM1, PFN1, PGAM1, PHB1, PIEZO1, PIK3R5, PKM, PLCB2, PLD3, PLEC, PLEKHB2,
PLEKHO2, PLOD1, PLTP, PLXNB2, PLXND1, POLR2E, PPIA, PPIB, PPP1R14B, PPP2R1A, PPP6R1, PPT1, PRDX1, PRNP, PRPF8, PSAP, PTBP1, PTGES3, PTMA, PTPN6, RAB31, RAB5C, RACK1, RAN, RAP2B,
RAPGEF1, RASA4, RASSF2, RCC2, RHOA, RNASE1, RNF130, RNH1, RPL10, RPL10A, RPL11, RPL12, RPL13, RPL13A, RPL14, RPL15, RPL17, RPL18, RPL18A, RPL19, RPL21, RPL22, RPL23, RPL23A, RPL24,
RPL26, RPL27, RPL27A, RPL28, RPL29, RPL3, RPL30, RPL31, RPL32, RPL34, RPL35, RPL35A, RPL36, RPL36A, RPL37, RPL37A, RPL38, RPL4, RPL41, RPL5, RPL6, RPL7, RPL7A, RPL8, RPL9,
RPL9P8, RPLP0, RPLP1, RPLP2, RPN1, RPN2, RPS10, RPS11, RPS12, RPS13, RPS14, RPS15, RPS15A, RPS16, RPS17, RPS18, RPS19, RPS2, RPS20, RPS21, RPS23, RPS24, RPS25, RPS26, RPS27A,
RPS28, RPS29, RPS3, RPS3A, RPS4X, RPS5, RPS6, RPS7, RPS8, RPS9, RPSA, RXRA, S100A4, S100A6, SAMHD1, SCAMP2, SCD, SEC61A1, SELENOP, SELPLG, SERBP1, SERF2, SET, SH3BGRL3, SH3KBP1,
SLC16A1, SLC25A3, SLC25A5, SLC25A6, SLC36A1, SLC37A2, SLC6A6, SLC7A8, SLCO2B1, SND1, SNRNP70, SNX2, SORL1, SPARC, SPI1, SPP1, SQSTM1, SRSF3, SRSF7, STAB1, STEAP3, STIP1, TAGLN2, TALDO1, TBXAS1,
TCIRG1, TCP1, TGFB1, TGFBI, THBD, TIMP2, TKT, TLN1, TMBIM6, TMED10, TMED9, TMEM119, TMSB4X, TNS3, TOMM40, TPCN1, TPD52L2, TPM3, TRIM28, TSPO, TTYH3, TUBA1A, TUBA1B, TUBA1C, TUBB,
TUBB4B, TUBGCP2, TUFM, TWF2, TXNDC5, TYROBP, UBA52, UBXN11, UQCRC1, VAMP8, VASH1, VAT1, VDAC1, VIM, VSIG4, XRCC6, YBX1, YWHAG, YWHAH, ZMIZ1, ZYX
